# CPC013 VCAP 6H-hy-11009-10.0

Organism: Homo sapiens
Source: Enrichr library LINCS L1000 Chem Pert
Set type: genes differentially expressed after treatment with a drug or compound
Resource: https://clue.io/

Up-regulated or higher (100):
- A4GALT (alpha 1,4-galactosyltransferase (P1PK blood group))
- AAGAB (alpha and gamma adaptin binding protein)
- AASS (aminoadipate-semialdehyde synthase)
- ABCA1 (ATP binding cassette subfamily A member 1)
- ADAMTS8 (ADAM metallopeptidase with thrombospondin type 1 motif 8)
- ADRA2A (adrenoceptor alpha 2A)
- ADRA2B (adrenoceptor alpha 2B)
- ADSL (adenylosuccinate lyase)
- AFF1 (ALF transcription elongation factor 1)
- AGER (advanced glycosylation end-product specific receptor)
- ALB (albumin)
- ANGPT2 (angiopoietin 2)
- APEX1 (apurinic/apyrimidinic endodeoxyribonuclease 1)
- APIP (APAF1 interacting protein)
- ARHGAP26 (Rho GTPase activating protein 26)
- ASCL2 (achaete-scute family bHLH transcription factor 2)
- ATF7IP (activating transcription factor 7 interacting protein)
- ATP6V0E1 (ATPase H+ transporting V0 subunit e1)
- BBIP1 (BBSome interacting protein 1)
- BCLAF1 (BCL2 associated transcription factor 1)
- BLTP1 (bridge-like lipid transfer protein family member 1)
- C1QL1 (complement C1q like 1)
- CA5BP1 (carbonic anhydrase 5B pseudogene 1)
- CACNB2 (calcium voltage-gated channel auxiliary subunit beta 2)
- CAPN10 (calpain 10)
- CASKIN2 (CASK interacting protein 2)
- CCND2 (cyclin D2)
- CD40 (CD40 molecule)
- CDK10 (cyclin dependent kinase 10)
- CDO1 (cysteine dioxygenase type 1)
- CEP97 (centrosomal protein 97)
- CETN1 (centrin 1)
- CHRM5 (cholinergic receptor muscarinic 5)
- CLOCK (clock circadian regulator)
- COCH (cochlin)
- CSDE1 (cold shock domain containing E1)
- CSNK1A1 (casein kinase 1 alpha 1)
- DHX38 (DEAH-box helicase 38)
- DICER1 (dicer 1, ribonuclease III)
- DIMT1 (DIM1 rRNA methyltransferase and ribosome maturation factor)
- DOCK6 (dedicator of cytokinesis 6)
- DPT (dermatopontin)
- DPYSL4 (dihydropyrimidinase like 4)
- DYNC1LI1 (dynein cytoplasmic 1 light intermediate chain 1)
- ECEL1 (endothelin converting enzyme like 1)
- EDA (ectodysplasin A)
- EI24 (EI24 autophagy associated transmembrane protein)
- ELK3 (ETS transcription factor ELK3)
- ERG (ETS transcription factor ERG)
- GABRP (gamma-aminobutyric acid type A receptor subunit pi)
- GFOD1 (Gfo/Idh/MocA-like oxidoreductase domain containing 1)
- GNL3L (G protein nucleolar 3 like)
- GYG2 (glycogenin 2)
- HACL2 (2-hydroxyacyl-CoA lyase 2)
- HNRNPA3 (heterogeneous nuclear ribonucleoprotein A3)
- ICA1 (islet cell autoantigen 1)
- IL2RB (interleukin 2 receptor subunit beta)
- IMP4 (IMP U3 small nucleolar ribonucleoprotein 4)
- ISYNA1 (inositol-3-phosphate synthase 1)
- ITGB1BP1 (integrin subunit beta 1 binding protein 1)
- JPH3 (junctophilin 3)
- JUN (Jun proto-oncogene, AP-1 transcription factor subunit)
- KCNJ12 (potassium inwardly rectifying channel subfamily J member 12)
- L1CAM (L1 cell adhesion molecule)
- LDB3 (LIM domain binding 3)
- LHFPL6 (LHFPL tetraspan subfamily member 6)
- LOC220594
- MAP2K2 (mitogen-activated protein kinase kinase 2)
- MEIS3P1 (Meis homeobox 3 pseudogene 1)
- MT1G (metallothionein 1G)
- MTMR7 (myotubularin related protein 7)
- NBR1 (NBR1 autophagy cargo receptor)
- NCR3 (natural cytotoxicity triggering receptor 3)
- NEU2 (neuraminidase 2)
- NOX4 (NADPH oxidase 4)
- NPY (neuropeptide Y)
- NR0B1 (nuclear receptor subfamily 0 group B member 1)
- NR0B2 (nuclear receptor subfamily 0 group B member 2)
- NRP1 (neuropilin 1)
- OLFML2B (olfactomedin like 2B)
- PAX4 (paired box 4)
- PKP3 (plakophilin 3)
- PPID (peptidylprolyl isomerase D)
- PPP1R14B (protein phosphatase 1 regulatory inhibitor subunit 14B)
- PPP2R5D (protein phosphatase 2 regulatory subunit B'delta)
- PTMA (prothymosin alpha)
- PTPN13 (protein tyrosine phosphatase non-receptor type 13)
- PTPRO (protein tyrosine phosphatase receptor type O)
- RPA3 (replication protein A3)
- RPAP1 (RNA polymerase II associated protein 1)
- SEC61B (SEC61 translocon subunit beta)
- SIGLEC8 (sialic acid binding Ig like lectin 8)
- SNHG20 (small nucleolar RNA host gene 20)
- SPICE1 (spindle and centriole associated protein 1)
- TGFB2 (transforming growth factor beta 2)
- TNFRSF11B (TNF receptor superfamily member 11b)
- ZC3H7B (zinc finger CCCH-type containing 7B)
- ZFAND5 (zinc finger AN1-type containing 5)
- ZNF10 (zinc finger protein 10)
- ZNF512B (zinc finger protein 512B)

Down-regulated or lower (97):
- ZNF83 (zinc finger protein 83)
- ASIC3 (acid sensing ion channel subunit 3)
- DOK4 (docking protein 4)
- ASGR2 (asialoglycoprotein receptor 2)
- HOXB8 (homeobox B8)
- ZYX (zyxin)
- ICAM3 (intercellular adhesion molecule 3)
- CALML5 (calmodulin like 5)
- CHIC2 (cysteine rich hydrophobic domain 2)
- LYRM1 (LYR motif containing 1)
- CASP3 (caspase 3)
- CCND3 (cyclin D3)
- CDK9 (cyclin dependent kinase 9)
- PSMD2 (proteasome 26S subunit ubiquitin receptor, non-ATPase 2)
- ARHGAP25 (Rho GTPase activating protein 25)
- KLF9 (KLF transcription factor 9)
- CHD9 (chromodomain helicase DNA binding protein 9)
- ITSN2 (intersectin 2)
- CTNND1 (catenin delta 1)
- EIF5B (eukaryotic translation initiation factor 5B)
- BCL6 (BCL6 transcription repressor)
- COPS8 (COP9 signalosome subunit 8)
- BTC (betacellulin)
- PAK6 (p21 (RAC1) activated kinase 6)
- C8A (complement C8 alpha chain)
- CLASP2 (cytoplasmic linker associated protein 2)
- RFX5 (regulatory factor X5)
- ANXA11 (annexin A11)
- GPR65 (G protein-coupled receptor 65)
- ATP9A (ATPase phospholipid transporting 9A)
- CD59 (CD59 molecule (CD59 blood group))
- JMJD6 (jumonji domain containing 6, arginine demethylase and lysine hydroxylase)
- ATP6V0C (ATPase H+ transporting V0 subunit c)
- HDGFL3 (HDGF like 3)
- CNOT4 (CCR4-NOT transcription complex subunit 4)
- FZD7 (frizzled class receptor 7)
- CFAP410 (cilia and flagella associated protein 410)
- IFT122 (intraflagellar transport 122)
- ZMYM2 (zinc finger MYM-type containing 2)
- GUCY1A2 (guanylate cyclase 1 soluble subunit alpha 2)
- DDX19A (DEAD-box helicase 19A)
- HAND2 (heart and neural crest derivatives expressed 2)
- PLCB3 (phospholipase C beta 3)
- CHMP6 (charged multivesicular body protein 6)
- TPD52L2 (TPD52 like 2)
- RPL39L (ribosomal protein L39 like)
- CAPNS1 (calpain small subunit 1)
- PLS1 (plastin 1)
- BECN1 (beclin 1)
- LIN7A (lin-7 cell polarity scaffold A)
- MYL9 (myosin light chain 9)
- B4GALT7 (beta-1,4-galactosyltransferase 7)
- PARP1 (poly(ADP-ribose) polymerase 1)
- TIMP2 (TIMP metallopeptidase inhibitor 2)
- ADD1 (adducin 1)
- GRB10 (growth factor receptor bound protein 10)
- EED (embryonic ectoderm development)
- AGTR2 (angiotensin II receptor type 2)
- DLG1 (discs large MAGUK scaffold protein 1)
- METRN (meteorin, glial cell differentiation regulator)
- ATP2C1 (ATPase secretory pathway Ca2+ transporting 1)
- BMP1 (bone morphogenetic protein 1)
- CALD1 (caldesmon 1)
- FAM149A (family with sequence similarity 149 member A)
- CCN2 (cellular communication network factor 2)
- ESS2 (ess-2 spliceosome associated protein)
- ZNF862 (zinc finger protein 862)
- APRT (adenine phosphoribosyltransferase)
- PTPRK (protein tyrosine phosphatase receptor type K)
- FKBP4 (FKBP prolyl isomerase 4)
- DDX5 (DEAD-box helicase 5)
- BCAT1 (branched chain amino acid transaminase 1)
- TNFRSF21 (TNF receptor superfamily member 21)
- ZSCAN12 (zinc finger and SCAN domain containing 12)
- LDAH (lipid droplet associated hydrolase)
- BAD (BCL2 associated agonist of cell death)
- EXOC3 (exocyst complex component 3)
- RAB11B (RAB11B, member RAS oncogene family)
- H2AC6 (H2A clustered histone 6)
- FGFR2 (fibroblast growth factor receptor 2)
- TIMM17B (translocase of inner mitochondrial membrane 17B)
- ARID5B (AT-rich interaction domain 5B)
- ASAP3 (ArfGAP with SH3 domain, ankyrin repeat and PH domain 3)
- FTCD (formimidoyltransferase cyclodeaminase)
- RBM15B (RNA binding motif protein 15B)
- NRG1 (neuregulin 1)
- TLE1 (TLE family member 1, transcriptional corepressor)
- C2CD2 (C2 calcium dependent domain containing 2)
- NNT (nicotinamide nucleotide transhydrogenase)
- PAX8 (paired box 8)
- RAI14 (retinoic acid induced 14)
- CA12 (carbonic anhydrase 12)
- DRD3 (dopamine receptor D3)
- JADE2 (jade family PHD finger 2)
- DHRS2 (dehydrogenase/reductase 2)
- ZSCAN16 (zinc finger and SCAN domain containing 16)
- ABCF1 (ATP binding cassette subfamily F member 1)
